CPC006 A375 6H-teniposide-1.25
Homo sapiens, Enrichr library LINCS L1000 Chem Pert

Set type: genes differentially expressed after treatment with a drug or compound
Resource: https://clue.io/

Up-regulated or higher (101):
- HEMK1 (HemK methyltransferase 1, mitochondrial release factors N(5)-glutamine)
- ENC1 (ectodermal-neural cortex 1)
- AZIN1 (antizyme inhibitor 1)
- ATXN2L (ataxin 2 like)
- HNF4G (hepatocyte nuclear factor 4 gamma)
- ITGA5 (integrin subunit alpha 5)
- BAP1 (BRCA1 associated deubiquitinase 1)
- FAH (fumarylacetoacetate hydrolase)
- PWP1 (PWP1 homolog, endonuclein)
- ATP11A (ATPase phospholipid transporting 11A)
- UBE2C (ubiquitin conjugating enzyme E2 C)
- FOXC2 (forkhead box C2)
- DENND5B (DENN domain containing 5B)
- UTP14A (UTP14A small subunit processome component)
- CDC27 (cell division cycle 27)
- ATP1A1 (ATPase Na+/K+ transporting subunit alpha 1)
- PHKB (phosphorylase kinase regulatory subunit beta)
- CARMIL1 (capping protein regulator and myosin 1 linker 1)
- CCDC59 (coiled-coil domain containing 59)
- BZW1 (basic leucine zipper and W2 domains 1)
- CHMP4A (charged multivesicular body protein 4A)
- B4GALT4 (beta-1,4-galactosyltransferase 4)
- ANKRA2 (ankyrin repeat family A member 2)
- KIF18B (kinesin family member 18B)
- NOSIP (nitric oxide synthase interacting protein)
- CCL25 (C-C motif chemokine ligand 25)
- DUSP5 (dual specificity phosphatase 5)
- ITM2B (integral membrane protein 2B)
- BCR (BCR activator of RhoGEF and GTPase)
- AMDHD2 (amidohydrolase domain containing 2)
- ELAC2 (elaC ribonuclease Z 2)
- AGO2 (argonaute RISC catalytic component 2)
- LOXL3 (lysyl oxidase like 3)
- HACL2 (2-hydroxyacyl-CoA lyase 2)
- ARHGAP33 (Rho GTPase activating protein 33)
- FZD3 (frizzled class receptor 3)
- CDC20 (cell division cycle 20)
- HFE (homeostatic iron regulator)
- HOMER2 (homer scaffold protein 2)
- AQP1 (aquaporin 1 (Colton blood group))
- ARID5B (AT-rich interaction domain 5B)
- ANXA11 (annexin A11)
- EZH2 (enhancer of zeste 2 polycomb repressive complex 2 subunit)
- ELAVL2 (ELAV like RNA binding protein 2)
- EIF4E (eukaryotic translation initiation factor 4E)
- GPR107 (G protein-coupled receptor 107)
- CD44 (CD44 molecule (IN blood group))
- AP2S1 (adaptor related protein complex 2 subunit sigma 1)
- EMC7 (ER membrane protein complex subunit 7)
- AKR1B1 (aldo-keto reductase family 1 member B)
- ARL8B (ARF like GTPase 8B)
- ARL4A (ARF like GTPase 4A)
- LSM14A (LSM14A mRNA processing body assembly factor)
- AK2 (adenylate kinase 2)
- TAF1A (TATA-box binding protein associated factor, RNA polymerase I subunit A)
- CACNG4 (calcium voltage-gated channel auxiliary subunit gamma 4)
- STXBP1 (syntaxin binding protein 1)
- DSG2 (desmoglein 2)
- AKR1C3 (aldo-keto reductase family 1 member C3)
- CDKN1C (cyclin dependent kinase inhibitor 1C)
- ITGA6 (integrin subunit alpha 6)
- NR1H2 (nuclear receptor subfamily 1 group H member 2)
- CCDC177 (coiled-coil domain containing 177)
- APOOL (apolipoprotein O like)
- HNRNPAB (heterogeneous nuclear ribonucleoprotein A/B)
- JPT2 (Jupiter microtubule associated homolog 2)
- ATP5F1D (ATP synthase F1 subunit delta)
- GYS1 (glycogen synthase 1)
- UGCG (UDP-glucose ceramide glucosyltransferase)
- DGCR6L (DiGeorge syndrome critical region gene 6 like)
- DHRS7 (dehydrogenase/reductase 7)
- LDAH (lipid droplet associated hydrolase)
- DNAAF2 (dynein axonemal assembly factor 2)
- ATP6V1F (ATPase H+ transporting V1 subunit F)
- HYMAI (hydatidiform mole associated and imprinted)
- GIN1 (gypsy retrotransposon integrase 1)
- CERS4 (ceramide synthase 4)
- UBQLN2 (ubiquilin 2)
- NR0B2 (nuclear receptor subfamily 0 group B member 2)
- ZXDB (zinc finger X-linked duplicated B)
- POLR1C (RNA polymerase I and III subunit C)
- ATP2B3 (ATPase plasma membrane Ca2+ transporting 3)
- TCERG1 (transcription elongation regulator 1)
- FAIM (Fas apoptotic inhibitory molecule)
- LAP3 (leucine aminopeptidase 3)
- COPZ2 (coat protein complex I subunit zeta 2)
- DKK3 (dickkopf Wnt signaling pathway inhibitor 3)
- CCKBR (cholecystokinin B receptor)
- BCLAF1 (BCL2 associated transcription factor 1)
- DDB2 (damage specific DNA binding protein 2)
- APOE (apolipoprotein E)
- ITGB5 (integrin subunit beta 5)
- DLEC1 (DLEC1 cilia and flagella associated protein)
- XBP1 (X-box binding protein 1)
- CLN8 (CLN8 transmembrane ER and ERGIC protein)
- SYK (spleen associated tyrosine kinase)
- PAGR1 (PAXIP1 associated glutamate rich protein 1)
- GPR22 (G protein-coupled receptor 22)
- ASB1 (ankyrin repeat and SOCS box containing 1)
- RAD50 (RAD50 double strand break repair protein)
- P4HTM (prolyl 4-hydroxylase, transmembrane)

Down-regulated or lower (49):
ABCC8, ACTB, ACTR5, ADO, ANKRD12, APAF1, ASB1, ATP5MG, ATP5MJ, BHMT, BIRC3, BRIX1, CCZ1, CD47, CD81, CDH18, CES3, CLN3, CNTLN, CRK, CYP1B1, DAXX, DEGS1, DUSP3, EBP,
EGFR, EIF5A, ELMO1, FPGS, GABRR2, GFI1B, GPATCH3, GTF2A1, H2AC8, H2AZ2, H2BC8, HFE, HROB, LINC01565, LSR, NGRN, NPRL2, OXCT1, PIP4K2B, POP4, RETREG2, RPN1, SPDL1, STAT5B
